# BRD-K13662825_dinaciclib_A549_24_h_1.11_um

Organism: Homo sapiens
Source: Harmonizome dataset LINCS L1000 CMAP Signatures of Differentially Expressed Genes for Small Molecules
Set type: small molecule perturbation
Association: gene-small molecule associations by differential expression of gene following small molecule perturbation
Measurement: gene expression by L1000 assay

Increased expression (53):
POSTN, GUCY1B1, ENPP4, H4C3, CHI3L1, ECM1, SFRP4, ADAMTS1, ADIRF, LTBP1, KCNJ15, CFB, CYP4B1, EGR1, RRAGD, FAM162A, COL11A1, SERPING1, COL10A1, HPSE, FOLR1, ORM1, FOS, ASAH1, GUCY1A1,
1060P11.3, ATF3, CES1, HTRA1, SELENOP, HCAR3, SULF1, HLA-DQA1, TIMP3, EPCAM, VTCN1, COL14A1, PLEKHB1, CADM1, FRY, SERPINI1, AMFR, PRDX2, TXNIP, AKR7A3, SMYD3, REEP5, C2, FMO2, TREM1,
COL3A1, ASPN, GPNMB

Decreased expression (22):
AKR1B10 BASP1 CA12 CXCL1 EIF5A HMGCS1 ID1 IGFBP4 KIF20A KRT7 MARCKS MKNK2 NKX3-1 PCNA PEG10 PRKCA PTX3 RNPS1 SMAD3 SOX9 TACC2 TIMM9
